# LJP007 HA1E 24H-KIN001-244-10

Organism: Homo sapiens
Source: Enrichr library LINCS L1000 Chem Pert
Set type: genes differentially expressed after treatment with a drug or compound
Resource: https://clue.io/

Up-regulated or higher (61):
- ACTA2 (actin alpha 2, smooth muscle)
- APOBEC3B (apolipoprotein B mRNA editing enzyme catalytic subunit 3B)
- ASAP2 (ArfGAP with SH3 domain, ankyrin repeat and PH domain 2)
- ASPN (asporin)
- ATP9A (ATPase phospholipid transporting 9A)
- CDK19 (cyclin dependent kinase 19)
- CDKN1A (cyclin dependent kinase inhibitor 1A)
- CDKN1B (cyclin dependent kinase inhibitor 1B)
- COPS7A (COP9 signalosome subunit 7A)
- CXCL12 (C-X-C motif chemokine ligand 12)
- CYTH1 (cytohesin 1)
- DKK1 (dickkopf Wnt signaling pathway inhibitor 1)
- ECM1 (extracellular matrix protein 1)
- EDN1 (endothelin 1)
- FBXO11 (F-box protein 11)
- FCGRT (Fc gamma receptor and transporter)
- FOXG1 (forkhead box G1)
- FOXO4 (forkhead box O4)
- FST (follistatin)
- GABRP (gamma-aminobutyric acid type A receptor subunit pi)
- GADD45B (growth arrest and DNA damage inducible beta)
- GALC (galactosylceramidase)
- GNA11 (G protein subunit alpha 11)
- GNB5 (G protein subunit beta 5)
- GREM1 (gremlin 1, DAN family BMP antagonist)
- GSN (gelsolin)
- HAUS4 (HAUS augmin like complex subunit 4)
- HBEGF (heparin binding EGF like growth factor)
- HIGD2A (HIG1 hypoxia inducible domain family member 2A)
- HSD17B2 (hydroxysteroid 17-beta dehydrogenase 2)
- IFITM1 (interferon induced transmembrane protein 1)
- IFITM2 (interferon induced transmembrane protein 2)
- INSM1 (INSM transcriptional repressor 1)
- IQGAP1 (IQ motif containing GTPase activating protein 1)
- IRS2 (insulin receptor substrate 2)
- KCTD3 (potassium channel tetramerization domain containing 3)
- KIF2C (kinesin family member 2C)
- KRT17 (keratin 17)
- LIG1 (DNA ligase 1)
- MAFF (MAF bZIP transcription factor F)
- MEIS2 (Meis homeobox 2)
- MTSS1 (MTSS I-BAR domain containing 1)
- MYC (MYC proto-oncogene, bHLH transcription factor)
- OXTR (oxytocin receptor)
- P4HTM (prolyl 4-hydroxylase, transmembrane)
- PCDH7 (protocadherin 7)
- PDE4B (phosphodiesterase 4B)
- PEG10 (paternally expressed 10)
- POSTN (periostin)
- PPBP (pro-platelet basic protein)
- PPP2R5C (protein phosphatase 2 regulatory subunit B'gamma)
- RPS6KA5 (ribosomal protein S6 kinase A5)
- SLC25A6 (solute carrier family 25 member 6)
- SPRY4 (sprouty RTK signaling antagonist 4)
- SYNE2 (spectrin repeat containing nuclear envelope protein 2)
- TNFSF10 (TNF superfamily member 10)
- TRIB2 (tribbles pseudokinase 2)
- UBR7 (ubiquitin protein ligase E3 component n-recognin 7)
- VAT1 (vesicle amine transport 1)
- WDTC1 (WD and tetratricopeptide repeats 1)
- ZBTB18 (zinc finger and BTB domain containing 18)

Down-regulated or lower (104):
- ACTR2 (actin related protein 2)
- ADH5 (alcohol dehydrogenase 5 (class III), chi polypeptide)
- ALDH18A1 (aldehyde dehydrogenase 18 family member A1)
- ALOX5 (arachidonate 5-lipoxygenase)
- BCAS2 (BCAS2 pre-mRNA processing factor)
- BNIP3 (BCL2 interacting protein 3)
- C3 (complement C3)
- CADM1 (cell adhesion molecule 1)
- CAT (catalase)
- CHST15 (carbohydrate sulfotransferase 15)
- COL9A3 (collagen type IX alpha 3 chain)
- COXFA4L2 (cytochrome c oxidase hypoxia associated subunit FA4L2)
- CTSZ (cathepsin Z)
- CXCL8 (C-X-C motif chemokine ligand 8)
- DDIT4 (DNA damage inducible transcript 4)
- DMTF1 (cyclin D binding myb like transcription factor 1)
- DNAJA1 (DnaJ heat shock protein family (Hsp40) member A1)
- EEF1A2 (eukaryotic translation elongation factor 1 alpha 2)
- EIF4G1 (eukaryotic translation initiation factor 4 gamma 1)
- EIF5 (eukaryotic translation initiation factor 5)
- EIF5A (eukaryotic translation initiation factor 5A)
- ENO1 (enolase 1)
- FADS2 (fatty acid desaturase 2)
- FAM13A (family with sequence similarity 13 member A)
- FAM162A (family with sequence similarity 162 member A)
- FKBP14 (FKBP prolyl isomerase 14)
- G0S2 (G0/G1 switch 2)
- GARS1 (glycyl-tRNA synthetase 1)
- GPI (glucose-6-phosphate isomerase)
- GUCY1A1 (guanylate cyclase 1 soluble subunit alpha 1)
- GYG1 (glycogenin 1)
- HILPDA (hypoxia inducible lipid droplet associated)
- HK2 (hexokinase 2)
- HMGCR (3-hydroxy-3-methylglutaryl-CoA reductase)
- HMGCS1 (3-hydroxy-3-methylglutaryl-CoA synthase 1)
- HMOX1 (heme oxygenase 1)
- HSPA8 (heat shock protein family A (Hsp70) member 8)
- IFT57 (intraflagellar transport 57)
- IGFBP3 (insulin like growth factor binding protein 3)
- IGFBP5 (insulin like growth factor binding protein 5)
- IGKC (immunoglobulin kappa constant)
- IL1R1 (interleukin 1 receptor type 1)
- INSIG1 (insulin induced gene 1)
- JCHAIN (joining chain of multimeric IgA and IgM)
- LAPTM4B (lysosomal protein transmembrane 4 beta)
- LCN2 (lipocalin 2)
- LEF1 (lymphoid enhancer binding factor 1)
- LMO4 (LIM domain only 4)
- LOC100505650
- LTF (lactotransferrin)
- MAF (MAF bZIP transcription factor)
- MAPKAPK5 (MAPK activated protein kinase 5)
- ME1 (malic enzyme 1)
- MLLT11 (MLLT11 transcription factor 7 cofactor)
- MMP12 (matrix metallopeptidase 12)
- MSMO1 (methylsterol monooxygenase 1)
- NID2 (nidogen 2)
- NRN1 (neuritin 1)
- NUPR1 (nuclear protein 1, transcriptional regulator)
- OAT (ornithine aminotransferase)
- ODC1 (ornithine decarboxylase 1)
- P4HA1 (prolyl 4-hydroxylase subunit alpha 1)
- P4HA2 (prolyl 4-hydroxylase subunit alpha 2)
- PAX8 (paired box 8)
- PCDH9 (protocadherin 9)
- PDLIM1 (PDZ and LIM domain 1)
- PFN2 (profilin 2)
- PGAM1 (phosphoglycerate mutase 1)
- PGK1 (phosphoglycerate kinase 1)
- PGM1 (phosphoglucomutase 1)
- PHGDH (phosphoglycerate dehydrogenase)
- PLOD2 (procollagen-lysine,2-oxoglutarate 5-dioxygenase 2)
- PLTP (phospholipid transfer protein)
- PNO1 (partner of NOB1 homolog)
- PON2 (paraoxonase 2)
- PPIC (peptidylprolyl isomerase C)
- PRAME (PRAME nuclear receptor transcriptional regulator)
- PRSS2 (serine protease 2)
- PSAT1 (phosphoserine aminotransferase 1)
- PTGDS (prostaglandin D2 synthase)
- PTP4A3 (protein tyrosine phosphatase 4A3)
- QPCT (glutaminyl-peptide cyclotransferase)
- QPRT (quinolinate phosphoribosyltransferase)
- RIOX2 (ribosomal oxygenase 2)
- RRP12 (ribosomal RNA processing 12 homolog)
- SC5D (sterol-C5-desaturase)
- SCD (stearoyl-CoA desaturase)
- SCRG1 (stimulator of chondrogenesis 1)
- SLC16A3 (solute carrier family 16 member 3)
- SLC2A1 (solute carrier family 2 member 1)
- SLPI (secretory leukocyte peptidase inhibitor)
- SPAG4 (sperm associated antigen 4)
- SPON1 (spondin 1)
- SRPRA (SRP receptor subunit alpha)
- SRPRB (SRP receptor subunit beta)
- STC1 (stanniocalcin 1)
- TARS1 (threonyl-tRNA synthetase 1)
- TFRC (transferrin receptor)
- TMEM45A (transmembrane protein 45A)
- TNC (tenascin C)
- UCHL3 (ubiquitin C-terminal hydrolase L3)
- WFDC2 (WAP four-disulfide core domain 2)
- WNT5A (Wnt family member 5A)
- WSB1 (WD repeat and SOCS box containing 1)
